Organism: Homo sapiens
Source: CM4AI KOLF21J CRISPRi Gene Perturbation Atlas, Harmonizome

Up-regulated genes (259):
GABRA4, LILRA6, CXCR6, TOR1AIP2, SP7, DUSP9, PLD3, HLX, DKK1, STYXL2, GAD2, TFEC, SPMAP2L, FOSB, OR11A1, SLC25A52, OR52N5, AGGF1, IFIT1B, IDI2, XKR3, KIF27, PTK6, SLC50A1, EIF3M,
CIMAP1A, TNFRSF17, CD14, TREH, PUS7, DAW1, MC4R, AIRIM, ADAMTS13, UBC, MR1, C1QL4, ADGRG7, PRSS21, SIGLEC11, VCX3B, VAX2, FOXE3, POLE4, OR52E5, DDN, OR2A5, SLC6A12, GVQW3, SLC51B,
LHX2, QPCT, SYTL4, MSANTD5, ZNF804A, UACA, TMPRSS15, TP53INP2, ZNF793, P3H2, DOK7, XG, FOXD1, HNRNPA0, AKR7L, CIITA, EXOC1L, PGBDF, KCNIP2, SNX3, KIFBP, PRDM7, ALOX12B, MYH3, POLR2M,
ARIH1, ABCC9, ISLR, CLEC5A, F11, ANGPTL3, COMTD1, ASCL5, CMTM5, C8orf90, TRIM66, PCDHB7, CCDC121, TAF1L, ZNF547, ANGPTL7, SPDYE6, NGEF, AXDND1, ZFP62, LIG3, IZUMO3, SH2D4B, SHBG, RBM5,
DNAAF8, CDH22, TSGA10IP, C1orf122, PKD1L1, TMEM276-ZFTRAF1, KRTCAP2, CD79A, ADRA1D, CCN5, APOA5, NSMCE4A, TMEM238L, HNF1B, ACTL6B, LOC114841035, GMFG, CARNS1, ATOH7, SHISA8, INSM1, DCP1A, SLC52A3, CD22, SPMIP7,
OR14A2, SLC45A1, C17orf78, MUSTN1, SYT5, SOX30, OR56B2, MS4A18, ARID5B, HSH2D, CD80, OR56A1, IDNK, PXT1, POM121, NAT16, KLF11, USP17L2, ACP4, ARSF, AJM1, NEU4, PKNOX1, TEKT2, VWA3A,
FKBP8, GUCA1C, GNPAT, EFCC1, KLK3, INO80E, PCDHA5, TSPAN4, KIRREL1, TLDC2, TMEM8B, MYOZ2, LIF, ABCA2, LAPTM5, SLC36A3, ARID3A, PLAAT2, C16orf86, GBP4, TCEA2, TRIM54, RAMP1, HDAC10, RGS17,
ABI3, KHDC3L, PRSS33, ZBTB18, FBXO47, CD226, AKR7A3, NPPC, SAA1, ZNF599, UBE2U, SPAST, GRM8, AVP, RGR, GSG1, MUCL3, WNT7A, TMEM156, PHF21B, ZC3H11D, TMPRSS13, VCX3A, PTPN22, CLXN,
TRPM5, EBF2, SPDYE2B, MROH6, CHMP7, BTN1A1, REEP6, PTP4A2, CD8B, SMR3B, IL1R1, CPLX4, TRIM67, CACNA1I, EREG, ARAP2, NOG, ANGPTL6, PPP2R5D, MARCOL, PHACTR3, FILIP1, LAMB2, CRB1, GUCA1A,
TMEM150C, NOTCH2NLR, POTEJ, ARRB1, ADAMTS15, TCIRG1, SGSH, CNIH3, MIOX, ZMYND10, CGB3, BICC1, OR56B1, PGAM4, MSRB2, ZEB1, CRTC1, SLC10A6, GBA3, STEAP4, PARVA, ADAT3, CUBN, MC1R, CXCR5,
NLRP4, SPMIP8, SLC28A3, DAO, LRRC72, TLR7, GNAT3, GJA3, FGF4

Silenced gene: ALDH9A1
